Organism: Homo sapiens
Source: CM4AI KOLF21J CRISPRi Gene Perturbation Atlas, Harmonizome

Up-regulated genes (352):
AARD, ABCF1, ABCG4, ABHD1, ABI3, ACOT8, ACP7, ACSL1, ADAP2, ADAR, ADM5, ADORA2B, AKR7L, ALKBH2, ALKBH5, ALPL, ANAPC7, ANKRD12, ANKRD33, ANPEP, AOC2, AP5S1, APOL4, AREL1, ARHGEF33,
ARHGEF6, ASIC1, ASPG, ASXL1, ATP13A4, ATXN7L2, BAHCC1, BBLN, BCAN, BCAT2, BCLAF1, BEX4, BLOC1S2, BTBD16, C14orf39, C17orf107, C1QTNF3, C22orf31, C5AR1, C7orf78, C8orf58, C9, CABP1, CACNG5, CAMK2A,
CARD9, CASKIN2, CBR1, CBR3, CCDC138, CCDC78, CCDC81, CCNB3, CD27, CD6, CD99, CDH18, CDK20, CDK5, CDK6, CEP250, CFAP157, CFAP221, CFAP61, CHODL, CHRFAM7A, CHRNA3, CHRNG, CLCN5, CLDN34,
COL28A1, COMMD3, CORT, COXFA4L2, CPO, CPSF4, CRAT, CTF1, CTSF, DCDC2B, DDC, DDX52, DESI1, DEUP1, DIP2C, DIRAS2, DMBX1, DNAH8, DRC1, DRC12, DSG1, DUSP28, DYNLL2, EBF3, EIF5A2,
EMILIN2, ENTPD2, EPHX4, EPS15, ERI3, ETFA, EZH2, F7, FAM50B, FBXW12, FCGBP, FCRLB, FGF23, FICD, FSCN3, FXYD3, GABRA2, GARIN1B, GBX1, GDF15, GLIS1, GLO1, GNA12, GNGT1, GPR179,
GPR20, GPRASP2, GPRC6A, GRIN1, GRM7, GSAP, GSTM2, GSTM3, GTF2A1L, H2BC13, H3C7, HAP1, HELLS, HHEX, HLA-DOB, HS3ST1, ICAM1, IGSF9B, IL13RA2, IL5RA, ILK, INHA, IQCC, IRF2BP1, ISCA1,
ISL2, JDP2, KATNBL1, KCMF1, KCNIP2, KCNRG, KCTD4, KEL, KHDC3L, KIF27, KLC3, KRT3, L3MBTL3, LANCL3, LEF1, LIG4, LINGO2, LKAAEAR1, LMO1, LOC122526780, LOXHD1, LRRC3, LRRIQ1, LRRTM2, LUC7L,
LYPD6B, MAP4K1, MAP7D2, MAPK11, MAX, MED13, MEN1, MLC1, MLIP, MOB3C, MOK, MTHFD2, MXRA8, MYCBPAP, MYT1L, NECAB2, NLRP7, NOS2, NOTCH2NLR, NOTCH4, NPBWR1, NPTXR, NR1D1, NTMT2, NTSR2,
NUPR1, OOEP, OR7A10, OSR2, OXT, P2RX7, P2RY8, PADI3, PATL2, PCDH9, PCDHA13, PCDHGA11, PCDHGA8, PCNP, PCP4, PDIA3, PHETA2, PIERCE1, PKP1, PLCD4, PLEKHG7, PLEKHN1, PLET1, PLK5, PLVAP,
PLXNB2, PNPLA4, POM121L2, POU5F1, PPP2R5E, PRPF18, PRXL2B, PSMG3, PTCHD4, PTEN, PTGDR, PTGDS, PTPN7, PYCR1, RAB13, RAD18, RAI2, RASGRF1, RBKS, RDH12, REC114, RELT, RETSAT, RFC2, RGS8,
RHOV, RNF222, RNF24, RPA4, RPAP2, RPS15A, RSAD2, RTP1, RWDD2A, S100A5, S100G, SACK1A, SCAMP5, SCIN, SCN7A, SCUBE1, SCUBE2, SEMA3E, SERINC4, SGK2, SHBG, SIMC1, SKOR2, SLC16A8, SLC25A53,
SLC2A4, SLC34A2, SLC67A1, SLC6A12, SLC6A13, SLC6A2, SLC7A9, SMIM35, SMIM36, SMN1, SMPD3, SNRNP200, SPAG4, SPATA20, SPINK1, SPINK6, SPNS3, SPOCD1, SPRR1B, SPRR2F, SRXN1, STC2, STRIT1, SULF2, SYK,
SYT1, TAC1, TAMALIN, TBX15, TECTA, TECTB, TEX48, TFF3, TGFBI, THPO, THRAP3, TIMM17B, TINCR, TLE2, TMEM233, TMPO, TMPRSS11E, TOMM40L, TRAF1, TRIM50, TRPC5OS, TRPM6, TRPV2, TSSK2, TTC21A,
TTLL7, TULP2, TVP23C, UBE2L5, UCN, UFSP1, UPK1A, UPP2, UQCR11, USH1G, VILL, WDCP, WDSUB1, WLS, YIF1A, YLPM1, ZBTB16, ZBTB41, ZFHX2, ZNF226, ZNF343, ZNF396, ZNF470, ZNF534, ZNF566,
ZNF784, ZXDB

Silenced gene: PPP1R2
